Bestatin_SW 1088
Homo sapiens, Harmonizome dataset Tahoe Therapeutics Tahoe 100M Perturbation Atlas

Bestatin perturbation in SW 1088 cell line (Tahoe Therapeutics)

Set type: drug perturbation
Association: gene-drug perturbation associations by differential expression of gene following drug perturbation
Measurement: gene expression by RNA-seq

Increased expression (100):
- KCNMA1 (potassium calcium-activated channel subfamily M alpha 1)
- PABPC1 (poly(A) binding protein cytoplasmic 1)
- FAM13A (family with sequence similarity 13 member A)
- TENT5A (terminal nucleotidyltransferase 5A)
- VEGFA (vascular endothelial growth factor A)
- ARRDC3 (arrestin domain containing 3)
- MYH9 (myosin heavy chain 9)
- SPARC (secreted protein acidic and cysteine rich)
- GBE1 (1,4-alpha-glucan branching enzyme 1)
- FNDC3B (fibronectin type III domain containing 3B)
- UBA6 (ubiquitin like modifier activating enzyme 6)
- B2M (beta-2-microglobulin)
- ZMIZ1 (zinc finger MIZ-type containing 1)
- DPYSL2 (dihydropyrimidinase like 2)
- UBE2D3 (ubiquitin conjugating enzyme E2 D3)
- HSPA9 (heat shock protein family A (Hsp70) member 9)
- ACTR2 (actin related protein 2)
- CALR (calreticulin)
- CTNNB1 (catenin beta 1)
- POLR2A (RNA polymerase II subunit A)
- PHF21A (PHD finger protein 21A)
- FAM13B (family with sequence similarity 13 member B)
- DDIT4 (DNA damage inducible transcript 4)
- RAD51B (RAD51 paralog B)
- MIER1 (MIER1 transcriptional regulator)
- SLC2A3 (solute carrier family 2 member 3)
- HSP90AB1 (heat shock protein 90 alpha family class B member 1)
- MORF4L2 (mortality factor 4 like 2)
- DSTN (destrin, actin depolymerizing factor)
- MSN (moesin)
- CANX (calnexin)
- ARID4B (AT-rich interaction domain 4B)
- HSP90AA1 (heat shock protein 90 alpha family class A member 1)
- FXR1 (FMR1 autosomal homolog 1)
- ZCCHC7 (zinc finger CCHC-type containing 7)
- PDIA3 (protein disulfide isomerase family A member 3)
- TRA2B (transformer 2 beta homolog)
- APAF1 (apoptotic peptidase activating factor 1)
- RNF145 (ring finger protein 145)
- RPS8 (ribosomal protein S8)
- RACK1 (receptor for activated C kinase 1)
- CHCHD2 (coiled-coil-helix-coiled-coil-helix domain containing 2)
- TNKS2 (tankyrase 2)
- RAB8B (RAB8B, member RAS oncogene family)
- FTL (ferritin light chain)
- PRRC2C (proline rich coiled-coil 2C)
- PEAK1 (pseudopodium enriched atypical kinase 1)
- PDE8A (phosphodiesterase 8A)
- CAMTA1 (calmodulin binding transcription activator 1)
- GNAS (GNAS complex locus)
- CXCL8 (C-X-C motif chemokine ligand 8)
- RNF216 (ring finger protein 216)
- SRGAP1 (SLIT-ROBO Rho GTPase activating protein 1)
- BNIP3L (BCL2 interacting protein 3 like)
- MXI1 (MAX interactor 1, dimerization protein)
- SEM1 (SEM1 26S proteasome subunit)
- PTN (pleiotrophin)
- ARMC9 (armadillo repeat containing 9)
- ARHGAP35 (Rho GTPase activating protein 35)
- SERINC1 (serine incorporator 1)
- MCL1 (MCL1 apoptosis regulator, BCL2 family member)
- HERPUD1 (homocysteine inducible ER protein with ubiquitin like domain 1)
- GRB10 (growth factor receptor bound protein 10)
- NDRG1 (N-myc downstream regulated 1)
- SUPT5H (SPT5 homolog, DSIF elongation factor subunit)
- P4HB (prolyl 4-hydroxylase subunit beta)
- HYOU1 (hypoxia up-regulated 1)
- HSD17B12 (hydroxysteroid 17-beta dehydrogenase 12)
- KIF5B (kinesin family member 5B)
- RAB18 (RAB18, member RAS oncogene family)
- RPL12 (ribosomal protein L12)
- NALF1 (NALCN channel auxiliary factor 1)
- COPB1 (coat protein complex I subunit beta 1)
- ARFGEF2 (ARF guanine nucleotide exchange factor 2)
- PRKD3 (protein kinase D3)
- PDIA6 (protein disulfide isomerase family A member 6)
- HDGF (heparin binding growth factor)
- FKBP1A (FKBP prolyl isomerase 1A)
- NEMF (nuclear export mediator factor)
- CCT6A (chaperonin containing TCP1 subunit 6A)
- POLR2B (RNA polymerase II subunit B)
- ARPC2 (actin related protein 2/3 complex subunit 2)
- EIF2AK2 (eukaryotic translation initiation factor 2 alpha kinase 2)
- TNKS (tankyrase)
- NRBP1 (nuclear receptor binding protein 1)
- UGCG (UDP-glucose ceramide glucosyltransferase)
- FLNB (filamin B)
- MAP4K3 (mitogen-activated protein kinase kinase kinase kinase 3)
- IL6 (interleukin 6)
- FMNL2 (formin like 2)
- EEF1A1 (eukaryotic translation elongation factor 1 alpha 1)
- CCDC186 (coiled-coil domain containing 186)
- VPS13B (vacuolar protein sorting 13 homolog B)
- PDIA4 (protein disulfide isomerase family A member 4)
- MEF2D (myocyte enhancer factor 2D)
- NME7 (NME/NM23 family member 7)
- ELP2 (elongator acetyltransferase complex subunit 2)
- TMEM167A (transmembrane protein 167A)
- NAMPT (nicotinamide phosphoribosyltransferase)
- SKIC3 (SKI3 subunit of superkiller complex)

Decreased expression (100):
- TGFBI (transforming growth factor beta induced)
- COL6A3 (collagen type VI alpha 3 chain)
- HLA-B (major histocompatibility complex, class I, B)
- TMSB10 (thymosin beta 10)
- GAPDH (glyceraldehyde-3-phosphate dehydrogenase)
- LOX (lysyl oxidase)
- GLIS3 (GLIS family zinc finger 3)
- AHNAK (AHNAK nucleoprotein)
- HMGA2 (high mobility group AT-hook 2)
- CALD1 (caldesmon 1)
- VCL (vinculin)
- SEMA5A (semaphorin 5A)
- CDK6 (cyclin dependent kinase 6)
- COL6A2 (collagen type VI alpha 2 chain)
- HYCC1 (hyccin PI4KA lipid kinase complex subunit 1)
- SRPK2 (SRSF protein kinase 2)
- LOXL2 (lysyl oxidase like 2)
- PPP6R3 (protein phosphatase 6 regulatory subunit 3)
- MAP1B (microtubule associated protein 1B)
- HIP1 (huntingtin interacting protein 1)
- OGA (O-GlcNAcase)
- MAP4K4 (mitogen-activated protein kinase kinase kinase kinase 4)
- RAI14 (retinoic acid induced 14)
- RABGEF1 (RAB guanine nucleotide exchange factor 1)
- SLC4A7 (solute carrier family 4 member 7)
- PRSS23 (serine protease 23)
- RASAL2 (RAS protein activator like 2)
- ZC3HAV1 (zinc finger CCCH-type containing, antiviral 1)
- CAV1 (caveolin 1)
- PHLDA1 (pleckstrin homology like domain family A member 1)
- ZEB2 (zinc finger E-box binding homeobox 2)
- ANKIB1 (ankyrin repeat and IBR domain containing 1)
- IGFBP7 (insulin like growth factor binding protein 7)
- DCBLD2 (discoidin, CUB and LCCL domain containing 2)
- COL5A1 (collagen type V alpha 1 chain)
- ETS1 (ETS proto-oncogene 1, transcription factor)
- MAPK8 (mitogen-activated protein kinase 8)
- CDH13 (cadherin 13)
- VIM (vimentin)
- SEMA3A (semaphorin 3A)
- AHR (aryl hydrocarbon receptor)
- LOC112694756 (uncharaterized LOC112694756)
- ANXA2 (annexin A2)
- NRP1 (neuropilin 1)
- NRXN3 (neurexin 3)
- RPL35A (ribosomal protein L35a)
- RRBP1 (ribosome binding protein 1)
- IQGAP1 (IQ motif containing GTPase activating protein 1)
- SEC31A (SEC31 homolog A, COPII component)
- CUL3 (cullin 3)
- FAF1 (Fas associated factor 1)
- TPT1 (tumor protein, translationally-controlled 1)
- ZSWIM6 (zinc finger SWIM-type containing 6)
- USP34 (ubiquitin specific peptidase 34)
- SMAD3 (SMAD family member 3)
- FNDC3A (fibronectin type III domain containing 3A)
- HSPA5 (heat shock protein family A (Hsp70) member 5)
- HP1BP3 (heterochromatin protein 1 binding protein 3)
- RPS6KC1 (ribosomal protein S6 kinase C1)
- FSCN1 (fascin actin-bundling protein 1)
- TAGLN2 (transgelin 2)
- MT1X (metallothionein 1X)
- RTN4 (reticulon 4)
- HIPK2 (homeodomain interacting protein kinase 2)
- ANKRD12 (ankyrin repeat domain 12)
- NKTR (natural killer cell triggering receptor)
- MBD5 (methyl-CpG binding domain protein 5)
- LRRFIP1 (LRR binding FLII interacting protein 1)
- CADM1 (cell adhesion molecule 1)
- SCAF11 (SR-related CTD associated factor 11)
- APLP2 (amyloid beta precursor like protein 2)
- AOPEP (aminopeptidase O (putative))
- ALK (ALK receptor tyrosine kinase)
- CYP1B1 (cytochrome P450 family 1 subfamily B member 1)
- MON2 (MON2 regulator of endosome-to-Golgi trafficking)
- TIMP3 (TIMP metallopeptidase inhibitor 3)
- BRAF (B-Raf proto-oncogene, serine/threonine kinase)
- RAB7A (RAB7A, member RAS oncogene family)
- EFNA5 (ephrin A5)
- WWTR1 (WW domain containing transcription regulator 1)
- MEF2A (myocyte enhancer factor 2A)
- ASPH (aspartate beta-hydroxylase)
- PMM2 (phosphomannomutase 2)
- PTPN1 (protein tyrosine phosphatase non-receptor type 1)
- ITPR2 (inositol 1,4,5-trisphosphate receptor type 2)
- AKAP9 (A-kinase anchoring protein 9)
- KMT2C (lysine methyltransferase 2C)
- PALLD (palladin, cytoskeletal associated protein)
- CAPZA1 (capping actin protein of muscle Z-line subunit alpha 1)
- FAM20C (FAM20C golgi associated secretory pathway kinase)
- OSMR (oncostatin M receptor)
- PIK3R1 (phosphoinositide-3-kinase regulatory subunit 1)
- SERPINE1 (serpin family E member 1)
- TPM4 (tropomyosin 4)
- IGFBP3 (insulin like growth factor binding protein 3)
- AGAP1 (ArfGAP with GTPase domain, ankyrin repeat and PH domain 1)
- IGF2BP3 (insulin like growth factor 2 mRNA binding protein 3)
- P4HA2 (prolyl 4-hydroxylase subunit alpha 2)
- MAP4 (microtubule associated protein 4)
- UBE2H (ubiquitin conjugating enzyme E2 H)
